Organism: Homo sapiens
Source: Harmonizome dataset NIBR DRUG-seq U2OS MoA Box Gene Expression Profiles
Set type: drug perturbation
Association: gene-drug perturbation associations by differential expression of gene following drug perturbation
Measurement: gene expression by RNA-seq

Increased expression (2):
JPT1, ESAM

Decreased expression (1):
PPP1CA

Gene set: AA-67-TP08_0.01uM
Dose=0.01uM, Rimonabant, IL-6 production inhibitor;CNR1 antagonist;Cannabinoid CB1 Inverse Agonists targeting CNR1 (Novartis, 104850)
Link: https://pubchem.ncbi.nlm.nih.gov/compound/104850
